Gene list: MRGPRX2 knockdown 96h PC3
Species: Homo sapiens
Database: Enrichr library L1000 Kinase and GPCR Perturbations
Set type: genes differentially expressed after knockdown, knockout, mutation or overexpression of the named gene
Resource: https://clue.io/

Up-regulated or higher (300):
HDLBP, TEF, RERE, IFT27, OSTF1, OCA2, KRT36, TMEM8B, IL12RB2, ACOT11, REM1, MYO16, DUSP21, C14ORF56, BAG5, TBC1D29P, LOC284244, KIAA0087, DIO3, RNF32, ABCD2, SFPQ, RTL8A, RALY, MECOM,
PUF60, CUBN, C22orf31, RBM12B, IGFBP3, MYL9, DHRS1, ZNF207, NGLY1, GNG13, SCRIB, FNBP4, ZFHX2, WRN, THBS3, CADPS2, H1-1, AMBRA1, SMG6, CDH4, DENND2D, ZNF771, RAB40AL, GBX1, UFSP2,
GPR22, RBM4, RLBP1, RANBP9, GRPEL1, PCDHA6, ACP1, GSTO1, HES1, NPPC, UBXN2B, GJA9, HOXC11, YBX2, S100A8, KLF3-AS1, ASIP, AFF3, TSC22D1, XKR8, ARPP19, TRAPPC9, RNLS, CAPN1, ATP5MG,
ASIC2, PPCDC, PPIEL, MAP1LC3C, INPPL1, EPB41L4A-DT, PIDD1, SRSF5, DLX4, TRMT9B, TUBB4A, TBR1, PRY, MEGF6, CLDN14, MGAT4A, SLC20A2, KLHL22, RARG, VPS39, MYO15B, CLCN6, PRF1, GID8, ADISSP,
CDKL1, ASS1, RPA1, AGPAT4, NAALAD2, ASPSCR1, SIRT1, RPGRIP1, ZNF518A, DRC11, OLFML1, RDH5, ELOA2, SPINK4, CAPN3, CCDC69, DIPK2B, TFR2, ITIH4, CROCC, TRIM23, WNT16, PLA2G10, TTTY2, MYLIP,
PCDHGA10, PRR15L, HDAC4, NXPH3, SNHG3, CNOT8, TRAF3IP2, FEM1C, NTF3, TIAM2, MECP2, MAP2K1, WNT3, PSMB1, NOS1, OR2B6, RBM15, SSH1, ZC3H11A, NUMA1, SLC9A3, ENPP1, SAMD4B, SLC9A2, CROT,
PRKCE, RNASEH2B, PPP6R2, CD209, ATN1, FBXW11, ARL6IP5, NR2E1, N4BP2L2, CLCN7, CDK13, BTBD8, RAD51B, PCDH8, CRIP1, GRID2, ABCB7, HDAC11, LOC100287483, PLA2G2E, CCT6A, NCF4, SPARC, SLC8B1, TBC1D2B,
RPL6, CNGA3, PAX3, MOGAT2, KCTD14, CDK5RAP1, PRAMEF10, KCNQ1, RPL17, PSMD10, ABHD6, MAP2K5, MRPL35, COL9A2, HOXC5, GRM1, SNX16, MBNL3, VPS13D, STK25, PDSS2, MRPL39, INPP5B, LGI1, THPO,
IRAK3, INPP5F, PHIP, RMC1, PRKG2, ESR2, TTC22, RSL24D1, TPSG1, HOXA6, PPP1R2C, DCAF4, ZNF770, TRDMT1, ABCC9, XCR1, FXR1, CHERP, AMH, NPEPL1, IVD, GPATCH2, LOC145678, ACSS3, SIRT5,
CEP162, FAM162A, MCCC1, ABL1, UQCRB, CYP2A7, SPG7, RGS14, MNS1, HPS1, WDR91, PKD2L2, NCR2, BCL2L2, DLG2, CDC20, RPA4, TTTY14, CCDC181, SAP30L-AS1, RNF138, HCFC2, ASB7, SRPX2, FSHB,
CRYBB1, MBD2, NASP, PRPF6, RBFOX1, PIEZO1, MOSPD1, ANGEL1, PHKB, KIF17, SI, TMSB4Y, TNIP2, PDS5B, ADRA2C, GHR, TFIP11, GNB1L, RHD, PRKAA2, FGF20, HPS6, RGL1, SBNO1, CCDC70,
CLUL1, PLA2G4C, USP36, KLHL36, RPL7, DENND6B, VPS13C, LYZ, PHGDH, SLC2A5, CBX8, PDX1, TJP3, ZNF3, AGO3, SSX3, NEUROG2, TCP1, C11orf71, JPH3, IRS4, DYM, PGS1, IGHA1, MON2

Down-regulated or lower (300):
RMI1, OSTM1, CUL7, FOXN1, GDAP1L1, DPF1, FBXL5, PSMB6, KCNQ2, ROM1, CCDC134, NQO2, TRMU, PSD, MINDY1, TNP2, PRKN, PLXNB1, LSM5, OR52A1, CCDC28B, CACNG5, CD180, RRP9, CD4,
HIPK2, DSC1, SEMA4A, TAF1A, PPIAL4A, GLRA1, BCL2, ZIC4, SBF1, PIP5K1C, HJURP, MFF, ATP2C1, SORT1, IFNA7, AGTPBP1, CFB, MYT1, PISD, POMT2, SLIT3, USP4, TBL2, SAP130, SPAST,
CLCNKB, BID, HEYL, BUB1, AGRN, SETD4, CORO1B, SMCHD1, SPAG7, SMG7, CNBP, GRM8, HTR7P1, ZNF79, MOSPD2, KCNG1, TCN1, CHRNE, SLC4A7, NRL, IL19, SP2, ABCC8, ZNF557, RBM26,
RCAN3, TMEFF1, KRT19P2, C2orf42, CTCF, OR3A2, TM2D1, KCNAB3, UBR5, GPR12, OR2J2, DYNLT1, TSSK2, VPS54, FAM163A, H2BC13, TRBV10-2, SNRPA, RALB, FGF7, TIMM9, SKIC8, ATXN10, GDNF, NEUROD4,
IGHG1, CHD9, JMJD7, EDC3, DHX57, SP1, CCL16, ZNF174, DAD1, IBA57, EMC1, LRFN3, CNN2, MPZL1, LRRC8E, DZIP3, ZNF671, MTMR3, LFNG, VPS45, CHRD, PRPSAP2, TMED10, GABRQ, ANAPC13,
TMEM50A, NRTN, CHM, ADGRD2, TDRD1, PDPR, RHOBTB1, NCBP1, RAX, TRPC7, PBOV1, GNPDA1, EXOG, EYA3, ARID3A, GNRH2, ASIC4, SCNN1D, IL36G, ZBTB7C, DSCC1, GLI2, COA4, TBXAS1, DCAF17,
FGF23, ARSD, LOC100294145, LINC02249, CCNB1, COG2, MPO, DNAJC3, IARS2, LINC00474, CAMKK2, GABRG3, BMP3, JAK3, GPR37L1, CHRNG, IL12A, GRTP1, ATP5MC2, FGF16, CPNE7, NKX3-1, PRRG2, CCL17, PUM2,
PCDHB1, SLC35A1, OAZ3, DCLRE1B, SLC39A1, CENPO, SRGAP2, MAFK, COPZ1, NUP188, MYRF, PSPH, ZP2, MAT2B, MUS81, SLC22A17, USP21, PYGO1, S1PR2, INSR, SPATA31C2, SACM1L, SLC9D1, CHAC1, CCDC33,
MICU1, CACNG2, CLN3, F5, NPHP1, CBL, EZH2, PMS2P1, NAA15, H2AZ2, ABCB8, PDHA2, AVP, NBR1, SLC7A2, ROBO4, SLC16A8, KMT2D, ILK, AKAP4, PGK2, TCEA1, ERCC2, SEMG2, CHMP4A,
VARS1, CENPN, FOXRED2, MKKS, FAM66D, CARD10, MPV17, SNTG2, LYPD1, BIN3, ARHGAP26, MLL4, LDHAL6B, CALY, MTNR1B, MPPED1, GJA8, PDCD11, PARK7, HTN1, PITPNA, IL4, EEF2KMT, NTN3, PIGV,
METTL13, FOXA1, TBL1Y, KCNK10, POLR1C, FGF18, LINC03124, RASA1, LOC100287590, DKK3, GSTP1, HECW1, HMGN2, SIM1, PAPOLG, POLR3F, GNL3LP1, MED31, SLC9A5, SLC25A42, AGFG2, YIPF1, SLC6A2, SLC66A3, SLC22A11,
ABCC4, H2AJ, TIMM17A, NOL12, DDC, AURKA, B4GALT1, NOS1AP, ASMT, RUVBL1, SMG7-AS1, SLC17A1, CD40LG, CNKSR2, WDR62, GABRA3, ACOT9, FMO6P, RASA3, KIR2DS1, LRRC61, DEDD, ZFP64, TNFSF18, EEF1E1
